Organism: Homo sapiens
Source: Harmonizome dataset Carcinogenome Chemical Perturbation Carcinogenicity Signatures
Set type: small molecule perturbation
Association: gene-small molecule perturbation associations by differential expression of gene following small molecule perturbation
Measurement: gene expression by L1000 assay

Increased expression (180):
TRIB3, TRIB1, SQSTM1, VAT1, USP6NL, MTHFD2, CNDP2, YARS1, AARS1, EIF4EBP1, GARS1, RBCK1, TXNRD1, NARS1, ZFP36, DDIT4, MAPK13, DRAP1, ASNS, CARS1, CTSL, NANOS3, FHL2, SARS1, ARHGEF2,
IL4R, INPP1, GTPBP2, ANKRD27, ACVR1, RAP1GAP, FAM50A, DDRGK1, GFPT1, ATF4, FOSL1, SERPINE1, NCK2, HMOX1, DLGAP3, PRSS3, UBE2L6, BLVRA, PANK2, GRB10, IARS1, IER3, SLC3A2, RRAGD, TERF2IP,
LHFPL2, C5AR1, KCMF1, MNT, AXIN1, SH3GLB1, GDI1, PWP2, DNMT3A, STUB1, CAMTA2, DNAJA3, VRK2, STBD1, SQOR, HOPX, SPG21, NGRN, GTF2IRD1, LOC128125814, SRFBP1, PRKCD, P4HTM, IFRD1, EPS8,
DNAJC13, AVEN, WDR13, HADHB, MAP7D1, CLPX, PRSS58, TARS1, SPSB1, CIDEC, ITGA5, MKKS, PPARG, BECN1, RNF38, CLTB, VPS37B, RTCA, MAP1LC3B, IL15RA, ATF3, TMEM147, PHC2, LRRC8D, G0S2,
PRSS2, BCKDHA, KLF2, TNFRSF21, PPP1R15A, PYCR1, FASTKD5, GTF2E2, UPP1, SMAD2, TMEM53, MARS1, XPOT, THBD, MBD1, SLC67A1, MOSPD1, LAD1, DUSP5, CSRNP2, USP3, PCDHB11, SUCO, RMC1, POGK,
PHGDH, PCK2, MAFG, DLGAP4, ITGB5, TERF2, MEOX2, LONP1, YPEL5, DSG2, MUTYH, GCNT3, UBAP1, PFKP, HECTD3, GPR143, JOSD1, NFIL3, RAP1GAP2, GHITM, TRIP4, SLC27A3, LRRN2, PFDN2, ECH1,
VAPA, MMRN2, PGAP6, PYGB, BYSL, OCLN, CLCN7, STAM, TAX1BP1, LRRC42, IGF2BP2, MAPKAPK5, CRLF2, CEBPG, SLC7A7, CCDC92, PTH2R, LOC102724428, HSPBAP1, TOMM34, DENND4B, TIPARP, TNFRSF1B, JUN, FABP4,
POLD4, KBTBD2, PAM16, COQ10B, LOC102724560

Decreased expression (314):
KIF20A PECR CTNNAL1 CCNB1 BIRC5 CCNB2 TOP2A ASF1B CCNA2 NUSAP1 KIF11 EPB41L2 KIF4A CDC25C DLGAP5 KIFC1 SLC25A13 NEK2 AURKB PTTG1 OIP5 ADI1 NCAPG2 FEN1 ITGAE
B4GAT1 NUP85 TK1 ZWINT RACGAP1 AKR7A2 TTK TM9SF3 DHFR LMNB1 CDC20 LBR KIF15 CDCA3 GINS2 ERCC6L HMGN2 ATAD2 NCAPH STMN1 FANCC EZH2 RFC3 NCAPD2 ASPM
TPX2 CDK1 HACD3 HIRIP3 PLK1 ALDH7A1 FOXM1 RFC2 TRIP13 MKI67 SPC25 MCM4 MAD2L1 KIF22 TRMT5 TAF9B RRM1 HMGB2 C5 POLA2 MYBL2 MCM3 ZWILCH HMGA2 MCM5
NFKBIA PGAM4 MCM10 DSCC1 NUDT1 VAV3 DDB2 AKR7A3 SCARA3 PDLIM1 FANCI RBM4B CDC45 RRM2 SHMT1 COG7 ACSM5 DEPDC1 SPDL1 PCLAF NCAPD3 CKAP2 CDCA8 TF KIF18A
UBE2C MOCS2 MNS1 CHRNA5 CENPA SPAG5 HMMR PSMC2 CDK2 SESN1 INCENP CCDC15 PM20D1 UFM1 CENPI CHCHD7 H2AZ2 PSME2 PLK4 RFC4 CDC6 RECQL4 PIMREG COPS7A HJURP
WDR76 HMGCR AURKA NUDT15 C8A ANAPC15 NEIL3 NDC80 CENPM BORA HPR MCM7 KIF14 HAT1 TMEM14A CROT SLC10A1 YIPF5 BUB1B MXD3 CHAF1A STARD13 FIRRM FAM13B CDKN3
DSN1 AAAS RFXAP MREG CENPE PCYOX1 GINS1 BRCA1 GTSE1 SHCBP1 UXT KANSL1 CYP7A1 PRC1 FAIM KIF18B IGFBP2 GTF2A2 RBBP7 TMEM209 TMEM168 EXO1 HOXA5 PSMC3 E2F8
TROAP WRAP53 TMEM97 ZNF248 ZNHIT1 IGFALS RPA3 MFAP3 PCNA MSH2 KPNA2 ELP5 NUP107 UGT2B10 ALAD ALKBH4 ZNF384 TAF5 SLC39A7 MIS18A SGPP2 ADH6 FTCD POLR1F DBF4
HELLS SLC25A40 NASP PBK CENPN CPLX3 PRUNE1 ETNPPL ATP5MF BET1 PRPF19 HSD17B10 AKR1D1 SMC4 HOXB9 LSM6 CENPS-CORT DERL2 CKAP5 PAGR1 TTPA ASTN2 CFAP69 MTARC2 CSRP2
SDHAF3 NUP160 METTL16 CHL1 FBXO3 ISOC2 PAH MSH3 EXPH5 CYP3A43 ARL6IP1 RBM23 H2AX SLC17A2 CHRNA9 GBA3 SAC3D1 BBS4 DNA2 CNPY3-GNMT CHEK2 CEP70 CCDC86 COMMD9 PCF11
POLR2J3 SIK2 PARPBP MAP2K6 PDIA3 BCL7C BPHL ZKSCAN3 KBTBD4 CHAF1B CCL16 FASTK NCKIPSD DUT SRD5A2 CFHR3 POLR1A CALCA OSGEPL1 RAB30 ANKRD49 AUNIP AURKC GTPBP8 CCNF
BUB1 ZNF227 ADH1C NR2F1 MBTPS2 CFHR5 THOP1 CEP55 HMGB1 XRCC1 SLC27A5 VRK1 MADCAM1 SRP9 TBC1D31 PIP5K1A NUP62CL RBM48 NCAPG PHKG2 BBS7 ACADL DHRS1 SDF2L1 PAK1IP1
TPMT RASSF1 ERI2 PON1 SRSF1 ALG12 CES3 KCNK10 CDC25A PDK2 TFAM HGFAC SLC25A1 DCAF16

Gene set: CRCGN015_HEPG2_48H:B22
5-(4-{2-[methyl(2-pyridinyl)amino]ethoxy}benzyl)-1,3-thiazolidine-2,4-dione 104.84 um perturbation at 48 h in HEPG2 (Carcinogenome)
